Cobimetinib_NCI-H1573
Homo sapiens, Harmonizome dataset Tahoe Therapeutics Tahoe 100M Perturbation Atlas

Cobimetinib perturbation in NCI-H1573 cell line (Tahoe Therapeutics)

Set type: drug perturbation
Association: gene-drug perturbation associations by differential expression of gene following drug perturbation
Measurement: gene expression by RNA-seq

Increased expression (100):
TXNRD1, ERO1A, GAPDH, GCLC, FAM13A, AKR1C1, NAMPT, MYOF, RNF213, FTL, FHIP1A, NR3C1, P4HA1, HSP90B1, TPD52, SLC7A11, ARRDC3, PDE8A, ENO1, SCD, PPP2R2A, LRP1B, B2M, GPAT3, RNF145,
NGLY1, RBPJ, HACD2, MXI1, KMT2E, GNPDA1, PDE4D, PM20D1, ABCC2, ADAM17, OGA, MKI67, ADAM9, ROBO1, RNF19A, ALCAM, LIMCH1, PRDX1, MGAT4C, ARHGEF12, RAB10, CPEB2, BBX, SPTSSA, DSPP,
KIAA0319, ABCC1, PGK1, ARHGEF38, RPS3, RAB6A, ANKRD12, BRWD3, ZNF292, PABPC1, CSNK1A1, GSTP1, BRWD1, GBE1, DAAM1, IGFBP5, TKT, RNF24, ATG14, VAV3, TENT5A, DTNA, JAK1, FTH1, PCDHB16,
KDM3A, ELF3, WDR45B, GULP1, MGST1, LPGAT1, TMEM165, UGDH, SUCO, NCKAP1, FAM162A, YBX3, NPEPPS, GCLM, CAV1, NQO1, SREBF2, REL, ARGLU1, XPO1, PDK3, LANCL1, HILPDA, ADGRF1, SEC61G

Decreased expression (100):
EGFR, THSD4, PTPRM, LAMC2, SLTM, PITPNC1, SHANK2, EFNA5, MCTP1, MCL1, PHLDA1, CXCL8, ERRFI1, CEACAM6, CD55, GPRC5A, DOCK5, ASPH, INTS6, STC1, LMO7, MYO1E, EGR1, OSMR, BCAR3,
NABP1, ARIH1, NPAS2, PHLDB2, ITGB1, SAMD4A, HERC4, LAMA4, SRGAP1, SEMA3C, PDLIM5, CEACAM5, AGO2, ZSWIM6, TMSB10, KCNMA1, MYO1D, AGAP1, CEMIP, SMAD3, CCND1, MAML3, SCEL, TANC2, RICTOR,
SOD2, PATJ, LPP, PTGS2, ACTG1, LGALS12, TOP1, VCL, BRIP1, PRKCA, TNS3, AHNAK, EPAS1, ATG7, CUX1, EXT1, SVIL, DOCK1, SP100, CYP24A1, TNFAIP8, CMIP, TBC1D8, BACE2, AKAP13,
PTPN12, NSUN6, FOXP1, ATP11A, HOMER1, TRIP12, TRAPPC9, HIVEP2, ABL2, ELL2, KRT18, BMAL2, NTSR1, NR4A1, NHS, SLC38A2, MAP4K4, BZW1, FNDC3B, ABCC3, ITGA2, BIRC3, PKM, SMYD3, DIP2B
